Organism: Homo sapiens
Source: Enrichr library LINCS L1000 Chem Pert
Set type: genes differentially expressed after treatment with a drug or compound
Resource: https://clue.io/

Up-regulated or higher (95):
- CHRNA9 (cholinergic receptor nicotinic alpha 9 subunit)
- CMAS (cytidine monophosphate N-acetylneuraminic acid synthetase)
- ANK1 (ankyrin 1)
- JPT2 (Jupiter microtubule associated homolog 2)
- CRTC3 (CREB regulated transcription coactivator 3)
- VCAN (versican)
- LGI1 (leucine rich glioma inactivated 1)
- UBE3B (ubiquitin protein ligase E3B)
- IL6ST (interleukin 6 cytokine family signal transducer)
- BTD (biotinidase)
- MVB12B (multivesicular body subunit 12B)
- C6orf47 (chromosome 6 open reading frame 47)
- ZNF586 (zinc finger protein 586)
- HADHA (hydroxyacyl-CoA dehydrogenase trifunctional multienzyme complex subunit alpha)
- H3C11 (H3 clustered histone 11)
- PLXNA1 (plexin A1)
- CELF3 (CUGBP Elav-like family member 3)
- ADRA2A (adrenoceptor alpha 2A)
- RFPL2 (ret finger protein like 2)
- CALU (calumenin)
- PTK2B (protein tyrosine kinase 2 beta)
- POLD4 (DNA polymerase delta 4, accessory subunit)
- C6orf62 (chromosome 6 open reading frame 62)
- ZBTB35 (zinc finger and BTB domain containing 35)
- COL11A2 (collagen type XI alpha 2 chain)
- SLC30A10 (solute carrier family 30 member 10)
- HEMK1 (HemK methyltransferase 1, mitochondrial release factors N(5)-glutamine)
- MELK (maternal embryonic leucine zipper kinase)
- CD40 (CD40 molecule)
- STX1A (syntaxin 1A)
- PPP1R14B (protein phosphatase 1 regulatory inhibitor subunit 14B)
- CAPRIN1 (cell cycle associated protein 1)
- HAVCR1 (hepatitis A virus cellular receptor 1)
- ATP2B2 (ATPase plasma membrane Ca2+ transporting 2)
- CACNA1I (calcium voltage-gated channel subunit alpha1 I)
- BSPRY (B-box and SPRY domain containing)
- CNTN1 (contactin 1)
- NOTCH1 (notch receptor 1)
- RFX1 (regulatory factor X1)
- CYLD (CYLD lysine 63 deubiquitinase)
- KATNA1 (katanin catalytic subunit A1)
- CDHR1 (cadherin related family member 1)
- HSD17B11 (hydroxysteroid 17-beta dehydrogenase 11)
- TFDP1 (transcription factor Dp-1)
- PTPRC (protein tyrosine phosphatase receptor type C)
- AQP1 (aquaporin 1 (Colton blood group))
- NR0B1 (nuclear receptor subfamily 0 group B member 1)
- NRP2 (neuropilin 2)
- TLK2 (tousled like kinase 2)
- HSP90B1 (heat shock protein 90 beta family member 1)
- FOXC2 (forkhead box C2)
- EZH1 (enhancer of zeste 1 polycomb repressive complex 2 subunit)
- RITA1 (RBPJ interacting and tubulin associated 1)
- KLHL21 (kelch like family member 21)
- DMAC2 (distal membrane arm assembly component 2)
- STK25 (serine/threonine kinase 25)
- DICER1 (dicer 1, ribonuclease III)
- ERLIN1 (ER lipid raft associated 1)
- APOE (apolipoprotein E)
- AASS (aminoadipate-semialdehyde synthase)
- ADH5 (alcohol dehydrogenase 5 (class III), chi polypeptide)
- HNF4G (hepatocyte nuclear factor 4 gamma)
- NQO2 (N-ribosyldihydronicotinamide:quinone dehydrogenase 2)
- HSPH1 (heat shock protein family H (Hsp110) member 1)
- COL4A3 (collagen type IV alpha 3 chain)
- RFC2 (replication factor C subunit 2)
- BAP1 (BRCA1 associated deubiquitinase 1)
- MNAT1 (MNAT1 component of CDK activating kinase)
- PLXDC1 (plexin domain containing 1)
- RNASEH2A (ribonuclease H2 subunit A)
- RRP8 (ribosomal RNA processing 8)
- ADAMTS7 (ADAM metallopeptidase with thrombospondin type 1 motif 7)
- SLC19A4P (solute carrier family 19 member 4, pseudogene)
- AKAP9 (A-kinase anchoring protein 9)
- TMEM97 (transmembrane protein 97)
- AURKA (aurora kinase A)
- CCL25 (C-C motif chemokine ligand 25)
- NR0B2 (nuclear receptor subfamily 0 group B member 2)
- RBM15B (RNA binding motif protein 15B)
- PHGDH (phosphoglycerate dehydrogenase)
- NREP (neuronal regeneration related protein)
- BMP7 (bone morphogenetic protein 7)
- COMMD4 (COMM domain containing 4)
- PPARG (peroxisome proliferator activated receptor gamma)
- CRY2 (cryptochrome circadian regulator 2)
- ASRGL1 (asparaginase and isoaspartyl peptidase 1)
- GRID2 (glutamate ionotropic receptor delta type subunit 2)
- POLG2 (DNA polymerase gamma 2, accessory subunit)
- DVL1 (dishevelled segment polarity protein 1)
- DMD (dystrophin)
- UCP3 (uncoupling protein 3)
- NR3C1 (nuclear receptor subfamily 3 group C member 1)
- NR4A3 (nuclear receptor subfamily 4 group A member 3)
- NTRK2 (neurotrophic receptor tyrosine kinase 2)
- HOMER2 (homer scaffold protein 2)

Down-regulated or lower (96):
- ABI2 (abl interactor 2)
- ADO (2-aminoethanethiol dioxygenase)
- AKR1C1 (aldo-keto reductase family 1 member C1)
- ALB (albumin)
- ALDH9A1 (aldehyde dehydrogenase 9 family member A1)
- ALDOA (aldolase, fructose-bisphosphate A)
- ANAPC5 (anaphase promoting complex subunit 5)
- APOBEC1 (apolipoprotein B mRNA editing enzyme catalytic subunit 1)
- APOBEC3A (apolipoprotein B mRNA editing enzyme catalytic subunit 3A)
- APOBEC3B (apolipoprotein B mRNA editing enzyme catalytic subunit 3B)
- ARL3 (ARF like GTPase 3)
- ARL4A (ARF like GTPase 4A)
- BABAM2 (BRISC and BRCA1 A complex member 2)
- BAD (BCL2 associated agonist of cell death)
- BEND5 (BEN domain containing 5)
- BPIFA1 (BPI fold containing family A member 1)
- C1orf116 (chromosome 1 open reading frame 116)
- CALM1 (calmodulin 1)
- CASP10 (caspase 10)
- CCDC144A (coiled-coil domain containing 144A)
- CCND2 (cyclin D2)
- CD14 (CD14 molecule)
- CD163 (CD163 molecule)
- CDC42BPA (CDC42 binding protein kinase alpha)
- CDH8 (cadherin 8)
- CENPQ (centromere protein Q)
- CHMP7 (charged multivesicular body protein 7)
- CHRNA4 (cholinergic receptor nicotinic alpha 4 subunit)
- CLEC1B (C-type lectin domain family 1 member B)
- CLEC2B (C-type lectin domain family 2 member B)
- CLTB (clathrin light chain B)
- CMA1 (chymase 1)
- COPB2 (coat protein complex I subunit beta 2)
- CPEB1 (cytoplasmic polyadenylation element binding protein 1)
- CRYZ (crystallin zeta)
- CTSE (cathepsin E)
- CTTN (cortactin)
- CYP1A1 (cytochrome P450 family 1 subfamily A member 1)
- CYP1A2 (cytochrome P450 family 1 subfamily A member 2)
- DDR1 (discoidin domain receptor tyrosine kinase 1)
- DFFA (DNA fragmentation factor subunit alpha)
- DSP (desmoplakin)
- DTNB (dystrobrevin beta)
- EFCAB14 (EF-hand calcium binding domain 14)
- EIF1 (eukaryotic translation initiation factor 1)
- ELK4 (ETS transcription factor ELK4)
- FBXO11 (F-box protein 11)
- FEV (FEV transcription factor, ETS family member)
- FGA (fibrinogen alpha chain)
- FRMD4B (FERM domain containing 4B)
- FZD7 (frizzled class receptor 7)
- GLRX3 (glutaredoxin 3)
- GPR135 (G protein-coupled receptor 135)
- GPR161 (G protein-coupled receptor 161)
- H2BC4 (H2B clustered histone 4)
- HAND2 (heart and neural crest derivatives expressed 2)
- HDAC4 (histone deacetylase 4)
- HLA-DRA (major histocompatibility complex, class II, DR alpha)
- ID2 (inhibitor of DNA binding 2)
- IDUA (alpha-L-iduronidase)
- IKBKB (inhibitor of nuclear factor kappa B kinase subunit beta)
- INKA2 (inka box actin regulator 2)
- KCNK7 (potassium two pore domain channel subfamily K member 7)
- KPNB1 (karyopherin subunit beta 1)
- KRAS (KRas proto-oncogene, GTPase)
- KYAT3 (kynurenine aminotransferase 3)
- LYRM1 (LYR motif containing 1)
- MMP1 (matrix metallopeptidase 1)
- ODR4 (odr-4 GPCR localization factor homolog)
- OXCT1 (3-oxoacid CoA-transferase 1)
- P4HA2 (prolyl 4-hydroxylase subunit alpha 2)
- PIGB (phosphatidylinositol glycan anchor biosynthesis class B)
- PLS1 (plastin 1)
- PMM2 (phosphomannomutase 2)
- POLR1HASP (POLR1H antisense, pseudogene)
- PROS1 (protein S)
- RFX5 (regulatory factor X5)
- SEC61A2 (SEC61 translocon subunit alpha 2)
- SNTB2 (syntrophin beta 2)
- SZRD1 (SUZ RNA binding domain containing 1)
- TJP1 (tight junction protein 1)
- TLE1 (TLE family member 1, transcriptional corepressor)
- TRIB1 (tribbles pseudokinase 1)
- WHRN (whirlin)
- WSB1 (WD repeat and SOCS box containing 1)
- ZNF839 (zinc finger protein 839)
- ZNF84 (zinc finger protein 84)
- ZNF93 (zinc finger protein 93)
- ZNHIT1 (zinc finger HIT-type containing 1)
- ZP2 (zona pellucida glycoprotein 2)
- ZPBP (zona pellucida binding protein)
- ZRSR2 (zinc finger CCCH-type, RNA binding motif and serine/arginine rich 2)
- ZSCAN12 (zinc finger and SCAN domain containing 12)
- ZSCAN16 (zinc finger and SCAN domain containing 16)
- ZYX (zyxin)
- ZZEF1 (zinc finger ZZ-type and EF-hand domain containing 1)

Gene set: CPC002 VCAP 6H-mg-132-10.0
